POLRMT
Homo sapiens, Harmonizome dataset CM4AI KOLF21J CRISPRi Gene Perturbation Atlas

polymerase (RNA) mitochondrial (DNA directed). This gene encodes a mitochondrial DNA-directed RNA polymerase. The gene product is responsible for mitochondrial gene expression as well as for providing RNA primers for initiation of replication of the mitochondrial genome. Although this polypeptide has the same function as the three nuclear DNA-directed RNA polymerases, it is more closely related to RNA polymerases of phage and mitochondrial polymerases of lower eukaryotes. [provided by RefSeq, Jul 2008] (NCBI Entrez Gene Database, 5442)

Set type: gene perturbation
Association: gene-gene perturbation associations by differential expression of gene A following perturbation of gene B
Measurement: gene expression by RNA-seq

Increased expression (249):
LCN15, CFAP61, SAMD5, GRIN3B, TEKT5, IL40, IRGM, LY86, TAS2R31, KLHL34, SRL, CELA3B, MAPK11, HES3, CYP2C19, A1CF, DNAJB7, PADI1, PLCZ1, PNMA6F, SERTM1, GJC2, OTOA, ANKRD55, ADCY4,
LTB4R2, PRSS41, AZGP1, ADTRP, TMEM191B, OR2AG1, GNG14, GJB5, FFAR4, TM4SF4, TNNI1, NOTCH2NLB, HLX, CD5, MAX, MAP3K7CL, PLIN1, BMP3, CFAP97D2, PDYN, OR2J3, PAX9, PAX6, HMX3, CRX,
DPPA3, LONRF3, TREML1, TMPRSS7, ATOH8, PRDM12, LORICRIN, CSNK2A3, ADGB, BATF, RAPSN, CIMIP4, ADH1A, GRIA2, HCRTR2, OR9H1, OIT3, GAP43, SIX2, TRPC7, SPATA22, LY6H, GATA1, CCDC42, LTF,
ABCB11, GDF9, OR10AG1, CES4A, SPATA25, VN1R1, SPI1, TAF9B, TAS2R60, IFIT1B, WDR64, GPCPD1, GRAP, SAXO3, OR52E4, FGFBP1, IL1R2, GSTT4, C20orf204, CCDC17, PCDHB11, DMP1, NKX2-4, PCDHA7, LIPC,
ATP13A4, SMIM45, CLIP4, IL5, PGA3, TEX13C, C9, C7orf57, CNTFR, PRR4, MYOT, GLP2R, MYH15, H4C15, GPAT2, HSPB7, HPX, TMEM203, CPA4, TAF7L, NPBWR1, IL1B, TEKT2, EGR2, SAMD7,
ADAM7, KAZALD1, SYNE3, MAGEB17, SHISA8, CLK3, SERPIND1, WFIKKN2, PCDHGB2, KRT3, EBLN1, RABGGTA, PTPN23, BEAN1, TYR, TMEM254, GPR150, PLA2G2C, PCDHAC2, GPRC6A, PLA2G5, DRC1, DRC7, NMBR, SH2D1A,
CD27, RBM24, HTR1B, AGAP2, SIGLEC15, DLX3, IP6K3, LY9, PSG7, PSG9, CERKL, WFDC11, NR2F2, ST8SIA4, PODN, FADS6, MMP10, ANGPTL6, KRTAP9-3, NR2F1, RHAG, FOXG1, LAMP3, TMPRSS13, BHMT2,
TTC36, ACRBP, WDFY4, RGR, TLDC2, SDSL, GCSAML, AMER2, PDCD1, AMER3, RHBDL1, GABRB1, EIF2AK4, SACK1A, VEGFB, DGKK, UNKL, COX11, VAV3, ZFAND2B, PRDM4, CNBD2, SLC25A40, GUCY2F, ACP3,
SSTR1, BTC, YEATS4, BEX4, ARHGEF5, SRFBP1, TBC1D3L, CXCR6, NKTR, CACFD1, GRPEL2, LRP4, CEP170, C10orf90, FZD7, TMEM63B, USP45, H2AC11, SLC48A1, ZNF852, TWIST2, NEMP1, SYNPO2, CNPY4, H3C11,
NRDC, DALRD3, ZNRF3, GOLGA2, GNAO1, ING2, TSEN15, ELP6, ZNF468, LHFPL5, PABPC4L, PCNX2, CDK19, PRELID3A, PIAS1, ALPL, TAF4, MTPN, CFTR, STC2, FBXO45, MYCN, ZNF618, LARS1

Decreased expression (144):
BCL2L10, INPP5J, SOX7, KLK4, CHL1, TMEM171, EPPIN, PPP1R3A, PADI2, ZMAT1, MAFB, FAM86B2, LMNTD2, MTMR3, ENY2, MST1, GPR83, GNG8, KCNK15, PITPNM3, SCGN, ZBTB5, CHADL, PTGER2, C1orf141,
HES7, LGI1, TMC8, ZNF804B, HCCS, SPINK1, DES, TUBA8, PMP22, DDX4, OPRM1, SLC25A34, DONSON, AANAT, CAPN9, DUSP8, TRADD, GRAMD2A, SERPINB5, TBX10, EXTL1, ARID3B, CDH18, DOCK8, UCP2,
ZMYM3, DLG4, ATAD3C, GPHA2, MAP3K20, DUSP15, FREM3, BBOF1, HPSE, CPSF7, TMED3, H2BC21, DAGLB, ZRSR2, SACS, NOXO1, FSD2, LAS1L, MSH2, TMEM128, BLOC1S2, DNM3, ZNF318, NRAS, C8orf76,
PKHD1L1, SLC14A2, ADAP1, BTLA, SLCO1B1, OCA2, PPP1R42, CD247, GABRB3, PPIL1, KCNE3, GNB3, POLN, SLC27A6, ZFC3H1, ELAC1, CCDC77, THAP9, ATP5PB, H1-2, DUSP19, AHNAK2, COPG1, CDIP1, VAT1L,
ZEB1, EXOC1, CCND3, FOXA3, CAMK1G, SLC2A6, SGPP1, FAM204A, SELENOW, ZFHX4, SYCE2, PTPRR, KCNQ4, ENTPD4, RNASEH2C, RPP25L, NDUFAF3, SCAMP1, NAT10, CXorf38, ARMCX5, FYRD1, PLXNB1, TOR1AIP1, LEPROT,
PTMA, BICD1, SLC5A10, SUMO3, MTIF2, STT3A, HRC, SERPINE1, ZDHHC7, NOL11, DOCK9, BTBD9, MSH4, FGF16, SMIM10L2A, CSNK1G1, MYO18B, PROC, MATCAP1
